Organism: Homo sapiens
Source: CM4AI KOLF21J CRISPRi Gene Perturbation Atlas, Harmonizome

Up-regulated genes (243):
AIPL1, C8orf74, HES4, SENP2, NLRP14, H4C3, CALHM5, LCN2, THOC2, EMP1, TMPRSS5, USH2A, NLRP8, RNF122, TCP11L2, EXOC3L4, IL21R, TM4SF1, PDS5A, UTS2, OR2AG2, AMER2, CDR2L, CSE1L, USP50,
KNG1, CD226, BYSL, PCDHA5, SLC30A2, HMMR, GARIN6, GREM1, OR11H4, GBP4, RAB40A, CYP3A43, CRB3, MUCL3, COL17A1, IL2RB, STX11, DDX43, TMPRSS11A, SMCO3, PRR22, PROC, ATP6V0A4, TMEM184A, KLK3,
CLXN, ITK, GRAP2, TMPRSS13, OTOF, ZDHHC13, AQP6, MRPL14, SPEF1, MRPL53, MPO, PKD1L1, RPL17, ALKAL1, SPEGNB, STAG3, MAMLD1, BRDT, PTCD1, HMGB4, LYL1, ARHGAP20, NPY2R, CD163, SNX6,
PSMA8, GOLGA6C, CSNK1G2, UPK3BL2, ASB16, SPATA31G1, GCNT3, IDUA, C1QL4, BHMT2, THEM6, LBHD1, ZNF441, SYPL2, CHI3L1, ZNF107, C22orf31, GDAP1, UBE2QL1, PAPOLB, APOA1, AOC1, PCDHGB3, PSME3, OR7D2,
SPMIP10, ITGBL1, TNFAIP1, C2orf80, COX8A, SPACDR, IL4I1, SAMD5, TLR8, TEX12, FNDC11, SLA2, TFAP2D, LRG1, CCDC170, PATJ, TBX19, CYB5R1, OPN1SW, SPEM1, RBM22, PAX6, TMEM244, LATS2, TAFA3,
TMEM69, GJB5, TMEM236, TAS1R1, ADORA2A, NTN5, KLHL41, SLC10A5, RAB40AL, TMEM132C, SHISA3, DRP2, CXorf58, ZNF485, SLC31A2, CRYBB3, LUC7L2, C2orf78, PCDHGA9, ATRX, ACTR8, S1PR1, AWAT1, ZNF768, TSGA13,
SMIM31, GRM2, ZNF665, LMO1, TSPAN11, GRK7, GART, ZPBP, TAMALIN, CFAP73, RAMP1, PPP2R5B, GRAPL, NRTN, JMJD7, TMEM256, PDZD9, CFAP54, HPGDS, BBS5, MAS1, ZNF648, IQCN, MAST4, ZBED6,
PTGS2, GSTM5, XCL2, CYS1, IGFBP2, WNT8B, EEF1D, SERPINB2, UPK1A, ZNF436, NHEJ1, ACVRL1, PARPBP, C1GALT1C1L, SCN3A, LRRC32, IGIP, KCNA3, NDUFB2, CYP8B1, SLFN14, FRG2C, MDGA1, C12orf42, MYPN,
NPAP1, GFAP, ARPP21, CCDC17, PRDM16, RBP4, MROH6, LMO2, SLC22A14, PRSS36, S100A14, AADACL3, MISP3, ITGB1BP2, ADAM11, ABLIM3, UGT2B15, TUBA3D, TMSB15A, NPFFR1, POLR2H, KYNU, ANKRD27, CMPK2, MAFA,
CRIP1, HMGCLL1, HTR4, NIPA1, GPR146, C19orf33, SERPIND1, LDHD, SLC61A1, MCRIP2, SAMHD1, C7orf57, KCNA5, LOXL4, KLHL6, KIAA1210, FER1L5, UPK1B

Silenced gene: SYCE1L
